Ginkgolic Acid MCF10A 30uM-72hrs GSE61727
Homo sapiens, Enrichr library RNA-Seq Disease Gene and Drug Signatures from GEO

Study: GSE61727
Set type: genes differentially expressed between conditions of a GEO RNA-seq study
Resource: http://www.ncbi.nlm.nih.gov/geo/

Up-regulated or higher (498):
SSR2, ATM, REL, RPL30, HSPA1A, DNAJC3, GFPT1, CAPRIN1, TTC17, SMG1, GADD45B, UQCRB, RPL8, TCP1, MRPS5, MIA3, EPCAM, CCNB1, RPAP2, CH507-42P11, OPHN1, AHCYL1, ME2, CDKN1A, TSC22D3,
EEF1A1, SRRM2, PDXDC1, OXR1, YPEL5, OPTN, NACA, IRF1, PTTG1, RPL24, RPL37A, KLHL24, HSPA8, HOXA5, SULT1B1, FXR1, RBMX, MANF, AATF, COPB1, SDCCAG8, SFT2D2, RPS10, STK17A, RPS20,
RPL36AL, RPS27L, TARS1, TOP2A, RAD21, SMC4, RRM1, SCD, NEDD4, CKAP2, S100A2, CEBPD, PCM1, UBA2, CYP3A5, HMGCS1, PDIA4, AVPI1, LGALS1, DCTN4, XBP1, PNRC1, MORC4, ITGB4, ASPM,
ZBTB10, RAB3GAP2, KPNA5, ODF2L, H2BC11, USP24, STARD8, HMGN2, VIM, PRC1, CALR, OSBP, RPL14, TAF1D, ZSCAN30, ACTG1, RPL10, CAPN2, LMAN2, SZT2, MAPK9, TRMT112, MATR3, CEP120, RABGGTB,
MCFD2, H2AC18, SMC3, AURKA, ANKHD1, DUSP1, SNX5, RPL18, FRK, GOLGA5, PSAP, TRAPPC11, SSR3, FLNB, XAF1, AP000769, COPB2, RPS27A, EIF4A2, RABGAP1L, FTL, ARL6IP1, CEP170, PHIP, CKAP5,
CD55, CEBPB, PDE4DIP, INTS6, HLA-DQA1, YBX1, H2BC4, NPM1P27, HNRNPF, GOLGA4, FGF13, LAMA3, SMAD2, KLF9, GALNT3, APLP2, WDR41, PGM3, MANBA, RSRC2, HDLBP, EIF2A, RPL13, SLC16A2, GOLGA2,
ANXA5, H2BC5, SPINK9, SLC20A1, FLNA, METAP2, GNAI3, SQSTM1, RPS12, HNRNPC, PATJ, OGA, ORC4, RTCA, LCLAT1, RPS4X, CCNI, CEBPG, SKINT1L, LAMC2, UFL1, RPL19, PPIB, SYF2, RP11-124L9,
RPL28, SBF2, CTSB, ADAMTSL3, ARCN1, HSP90AB1, ETFB, P4HA1, WDPCP, ETS2, STARD4, TMSB10, ZNF471, CLK1, CENPE, STT3A, EIF2S2, DDIT4, MT1E, FTH1, PRRC1, MTHFD2, IK, IMPDH2, RPL12,
CCDC144A, STAG2, FAM241A, PTMA, H2AC19, CYB5R4, RPN1, HECTD1, KIF20A, NFKBIA, RPL27, CCDC125, SSRP1, PPP1R15A, H2AC6, RRBP1, VPS13B, MTIF2, ASTN2, ATP9B, DYNC1H1, TMEM45A, ACSL3, TCEA1, NSD3,
USO1, MIPOL1, RPL17, RPS11, DNAJB1, DHRS3, FBXO32, CCNL1, CFLAR, SF3B1, GOLGB1, KCNE4, RPS2, TPX2, AZIN1, CRTAP, HBP1, ABCC9, UQCRC2, KLRD1, MT-CO1, P4HB, RPL4, EIF4H, RPS23,
CSNK2A1, HTN1, BAG1, SAP18, PEAK1, VCAN, PCDHA4, HK1, CSE1L, AC013461, FNTA, H2BC18, GAPDH, ATF4, EIF4B, ALDH1L2, RPL36, SQLE, POLR3D, FSIP2, ANKRD36BP2, PTP4A1, CCDC90B, HSP90B1, LRRK1,
MTREX, DNAJC10, RFC1, ADM, RBM39, EIF4EBP1, LPP, SMS, TPD52L1, CYSLTR1, UQCRH, CANX, PRKDC, ANLN, MSMO1, TMEM182, BLTP1, CLN5, RASEF, NBAS, RPLP0, CFAP69, IDI1, SOD2, OSTC,
SEC63, EEF1D, RPS9, AC090498, SARS1, HIF1A, HMGB2, ERRFI1, INTS13, SAT2, TUT7, GRAMD4P3, NOPCHAP1, RPL22, S100A14, FNBP4, TBC1D8B, UBR5, GDF15, H2BC21, ACBD3, HSPD1, REXO1L1P, PSMC6, HNRNPH1,
BRD2, COPS2, TRIM22, KIAA1328, LAMB3, SF3B2, PDIA6, PCSK5, PHF3, RTTN, GABARAPL1, ARF1, LAMC1, NBPF9, CCT8, GARS1, KPNB1, CNOT1, DNAJB9, RPL41, CCDC144BP, MICA, CTNNAL1, XPOT, ATXN3,
RPL3, TRIP10, MACF1, KDM5B, IRF2BP2, GNL2, RAD50, H1-4, SHISA9, RPL36A, APP, GDI2, NRSN1, EPRS1, PARP15, RPLP1, S100A6, NUMA1, FAM228B, YARS1, KRT81, SLC3A2, TFPI, SAT1, MT2A,
RPL13A, KTN1, COPG1, IARS1, PSMD4, SND1, CYP51A1, ZBTB43, SYNE2, EIF1, MYOF, DLGAP5, HSPA5, MAP4K4, RPLP2, TSC22D1, COPA, H1-2, KYNU, ACSL4, TMEM212, LMAN1, HHLA1, C4orf36, CENPF,
USP25, NCOA3, EIF2S2P4, ASNS, ZFAND5, PDK4, IRF6, NQO1, MKI67, ZNF354B, DDX50, HNRNPDL, TPR, SRSF4, SCD5, TMED5, ROCK1P1, CCNB1IP1, CHD2, CEP350, VEGFA, CNBP, INSIG1, PDE4D, USP33,
UBC, UBB, IQGAP1, NUPR1, MT-ND4, CREBRF, MAB21L3, CALU, KRT18, KCMF1, DNTTIP2, SEC23A, HERPUD1, NEK2, HSPA1B, NAMPT, SPTBN1, CTNNA1, TIPARP, TGFBI, ASB3, GPX1, RSL1D1, HNRNPA1, PFKP,
KRT7, CPD, NPM1, PNISR, CHORDC1, ENO1, RBM25, IFRD1, CFAP54, RPS15A, ZC3H11D, SEC31A, CTSC, LARS1, HSPA4L, CSDE1, RPS17, EXOC4, EIF4A1, PABPC4, TKT, FDFT1, ADAM32, PRRC2C, SUMO2,
DDIT3, CCNG1, RPL37, TCERG1, CLTC, DNAJA2, NUCB2, PJA2, TUBA1B, FTO, MT-CO2, CCDC122, RPS25, GGNBP2, KIF2C, HES1, TUBB, HMMR, INTU, CEP57, LAMB1, PABPC1, SRSF11

Down-regulated or lower (496):
ABCB10 ABCF2 ABLIM1 AC010970 ACADM ACSL1 ACTB ACTR2 ADAM10 ADAM9 ADSS2 AGPAT5 AHNAK2 AHR AHSA1 AJUBA AK2 ALDH1A3 ALDH3A2 ALS2CL AMD1 AMOTL1 ANGEL2 ANXA1 ANXA2
ANXA8 ANXA8L1 API5 APMAP ARF6 ARHGAP5 ARHGEF37 ARID4B ARL5A ARPC1A ARPC5 ARPP19 ASPH ASS1 ATL3 ATMIN ATP11C ATP1A1 ATP1B3 ATP5F1A ATP5F1E B4GALT5 BAG5 BCLAF1 BECN1
BLTP2 BNIP2 BPNT2 C19orf12 C1orf116 C1orf21 C1orf74 C1QBP C1R C3 C5orf24 C6orf62 CA12 CA2 CALB1 CALM1 CALM2 CAMSAP2 CAP1 CAPZA1 CAV1 CAV2 CAVIN1 CAVIN2 CCDC47
CCDC80 CCNL2 CCT3 CCT6A CD24 CD59 CD9 CDC42 CDC42SE2 CDH1 CDH3 CDK6 CDS2 CES2 CFB CFL1 CHCHD7 CHMP3 CHP1 CKMT1B CLCA2 CLIC4 CLTB CMPK1 CNOT12
COL17A1 CREG1 CRIM1 CRK CSTA CTBP2 CTTN CUL4A CUL5 CYBRD1 CYCS CYLD DCAF6 DDX17 DDX21 DDX3X DDX46 DDX5 DEGS1 DENND6A DHCR24 DHX9 DKC1 DLD DNAJA1
DNAJC5 DPY19L4 DSC2 DSC3 DSE DSG3 DSP DSTN DUXAP9 DYNLL1 EBNA1BP2 EEF1B2 EEF2 EFR3A EGLN1 EHF EI24 EID1 EIF1AX EIF2S3 EIF3B EIF3E EIF3M EIF4G2 EIF5
EIF5A ELOVL5 EMB EMP1 ENSA EOGT EPGN ERBIN ESYT2 ETF1 EZR FAM168B FAM91A1 FAR1 FGFR3 FKBP5 FKBP9 FLRT3 FOSL2 FXYD3 FYTTD1 FZD6 G3BP1 G3BP2 GALNT1
GFM1 GHITM GLUD1 GLUL GM2A GMFB GNG10 GNG12 GOLGA8A GOLIM4 GOPC GPATCH4 GPD1L GSTP1 GTF2I H3-3A HACD2 HES2 HIGD1A HIPK3 HMGB1 HMGN3 HNRNPA2B1 HNRNPAB HNRNPH2
HNRNPK HNRNPM HNRNPR HNRNPU HSPA4 HSPA9 IARS2 IFIT5 IFNGR1 IL20RB IL6ST IPO7 ITGA6 ITGAV ITGB1 ITGB6 ITM2B JPT2 KCTD9 KIF1C KLF5 KRIT1 KRT10 KRT15 KRT16
KRT17 KRT5 KRT6A LAD1 LAPTM4A LAPTM4B LDHA LIMK2 LMBR1 LNPEP LPGAT1 LRRFIP1 LYPLA1 MAK16 MAL2 MAN1A2 MAPK6 MARCKS MAVS MCC MDM2 MET MFSD1 MIOS MLEC
MME MOB1A MPZL1 MPZL2 MRFAP1L1 MT-ATP6 MT-ATP8 MT-CO3 MT-ND1 MT-ND2 MT-ND3 MTA2 MTDH MTRNR2L1 MTRNR2L10 MTRNR2L11 MTRNR2L4 MTRNR2L6 MTRNR2L8 MUC1 MVP MYC MYL12B NAA50 NCOA7
NDFIP2 NDRG1 NEBL NEK7 NFE2L1 NNMT NOLC1 NOP56 NSUN2 NUCKS1 NUCLEOLIN OGFRL1 OSBPL5 OXSR1 P3H2 PAFAH1B1 PAFAH1B2 PANK3 PARP1 PCNA PDCD4 PDGFD PDP1 PEBP1 PERP
PGAM1 PGK1 PHACTR2 PHLDB2 PIK3R1 PKM PLCG2 PLK2 PLS3 POFUT1 POGK POLR2B PON2 PPA2 PPIA PPL PPP1CB PPP4R1 PPP6R3 PRDX1 PRKAG2 PRKX PRNP PRRG4 PRXL2A
PSEN1 PSMA4 PSMD1 PTP4A2 PTPN11 PTPN13 PTPN14 PUS7 RAB11A RAB18 RAN RAP2A RAP2B RBM3 RBM5 RBM8A RCN1 REEP3 REEP5 RFX5 RIMBP3C RIN2 RND3 RNF144B RNF145
RNF149 RNF19A RO60 ROCK2 ROS1 RP11-371A22 RPL15 RPL17-C18orf32 RPL18AP3 RPL23 RPL23A RPL5 RPL6 RPL7 RPL7A RPL7L1 RPS18 RPS3A RPSA RRP15 S100A10 S100A16 S100A8 S100A9 SAA1
SAA2 SACK1A SAMD9 SDC1 SDCBP SELENOP SEMA3C SERINC3 SERPINA3 SERPINB13 SERPINB5 SET SETD7 SFN SFPQ SGK1 SLC25A32 SLC26A2 SLC30A1 SLC35D1 SLC38A1 SLC38A2 SLC39A1 SLC39A10 SLC39A6
SLC39A8 SLPI SMARCAD1 SNCAIP SPCS3 SPTLC2 SRP9 SRSF1 SRSF5 SRSF6 STARD7 SUDS3 SUPT16H SVIL SYNCRIP SYNJ2BP TACSTD2 TASOR TBC1D14 TBL1XR1 TFAM TFCP2L1 TFRC TGFBR1 TGM1
TGS1 THAP12 TIMP3 TM4SF1 TM9SF2 TM9SF3 TMEM123 TMEM165 TMEM167A TMEM248 TMEM33 TMEM43 TMEM59 TMEM64 TMT1A TMX1 TOP2B TOR1AIP2 TP53I3 TPI1 TPM3 TPT1 TRIM29 TRMT10C TRMT6
TRPM7 TSPAN3 TSPYL1 TSR1 TUBB6 TXNIP U2SURP UBE2H UBE3C UHMK1 USP22 UTP23 VCP VGLL3 VKORC1L1 VMA21 VMP1 VPS4B WASHC4 WDR1 WDR43 WDR74 WDR82 WWC1 WWP1
YWHAB YWHAG YWHAQ YWHAZ ZC3H11A ZC3H12C ZDHHC20 ZFP62 ZHX1 ZKSCAN1 ZMPSTE24 ZNF12 ZNF121 ZNF146 ZNF33B ZNF638 ZNF644 ZNF655 ZNF664 ZNFX1 ZRANB2
